Organism: Homo sapiens
Source: Enrichr library Sciplex Drug Perturbation Signatures 2025
Set type: genes differentially expressed after treatment with a drug or compound
Resource: https://jaspar.elixir.no/

Up-regulated or higher (499):
AAGAB, ABCC5, ABHD12, ABI2, ABL1, ABR, ACLY, ACTN1, ADAMTS19, ADCY9, ADGRG6, ADRM1, AFF1, AGTPBP1, AHCYL2, AIG1, AKAP1, AKAP11, AKAP8L, ALDH18A1, AMZ1, ANKRD13D, ANKS1A, ANKS1B, ANO6,
AP2S1, AP3S1, APBB2, APP, ARF1, ARHGAP29, ARHGAP35, ARL15, ARMC8, ARRDC1, ARSG, ASAP1, ASXL1, ATL3, ATP1B1, ATP2B4, ATP5MC2, ATP6V0B, ATXN7, AUTS2, BACE2, BASP1, BAZ2B, BCAS2, BCL2L1,
BICD1, BICRAL, BRAF, BRCC3, BSG, BTBD7, CA12, CADM1, CADPS2, CALM1, CAMK2G, CAMSAP2, CAP1, CAPN1, CAPN7, CAPNS1, CARHSP1, CASK, CCAR1, CCDC7, CCND3, CCNI, CCS, CD2AP, CD47,
CDC42BPA, CDC42BPB, CDPF1, CELSR1, CEMIP2, CEP170, CEP350, CERS6, CERT1, CFAP161, CHCHD2, CHCHD3, CHFR, CHST11, CLIP1, CNPY2, COA1, COBLL1, CORO1B, COX8A, COXFA4, CRTC1, CRTC3, CSDE1, CSNK1A1,
CSNK2A2, CTDSPL, CTNNA1, CTSD, CUEDC1, CUL1, CUX1, CYBA, DAGLB, DBNDD1, DCLK1, DDAH1, DDI2, DDRGK1, DEK, DHTKD1, DIAPH2, DIP2C, DLGAP3, DNAJC1, DNAJC10, DNAJC5, DSTN, DTNA, DYNC2I2,
EEF1A2, EEF1D, EFNA5, EGR3, EHMT2, EIF4G3, EML4, ENO1, EPB41L5, EPHA4, EPHX1, ERC1, ERRFI1, ESR1, ETFA, EXD3, EXOC6, EXT1, FAM174B, FAM219A, FAM222B, FAM234A, FAM234B, FANCA, FDPS,
FGF12, FIGN, FKBP4, FKTN, FREM2, FRMD5, FRYL, FTSJ3, FUT8, GAPDH, GDI2, GIPC1, GLI3, GMCL1, GNAQ, GNB1, GOT2, GPC6, GPHN, GPR137C, GPRC5A, GRINA, GSE1, GSK3B, GTF2I,
GTF2IRD1, H3-3B, HADHA, HDAC4, HECTD1, HELZ, HERC3, HIPK3, HM13, HS2ST1, HS6ST3, HSP90AB1, HSPB1, HUWE1, IGF2R, IGFBP5, IMMP2L, INVS, IPO9, ITGA2, IVD, JMJD1C, JUP, KCMF1, KIAA1191,
KIAA1958, KIF13A, KLHDC10, KLHL13, KMT2C, KRT18, KRT8, LAMA5, LARGE1, LDLR, LGALS12, LIMS1, LIN9, LMX1B, LNX2, LOC112694756, LPCAT3, LRP1B, LUC7L, LURAP1L, LY6E, MACF1, MACROD2, MADD, MAML3,
MAP2K2, MAP3K3, MAP4K3, MARK2, MARK3, MAST4, MBD5, MBNL1, MDM4, MED29, MGAT5, MKNK1, MON2, MPG, MRI1, MRPL13, MSI2, MTREX, MTSS1, MYL12A, MYO10, MYO1D, MYO5C, N4BP2L2, NAA50,
NAV1, NBEAL1, NBR1, NCAPG2, NCOA1, NECAB1, NF1, NHERF1, NOS1AP, NOTCH2, NOTCH3, NQO1, NR6A1, NRDC, NRG3, NRIP1, NSMCE2, NUDCD3, OLA1, OPA3, OPHN1, OSBPL10, P3H4, PACS1, PALLD,
PALS1, PAN3, PAPSS2, PARD3, PBX1, PCMT1, PCNX1, PCSK1N, PCSK2, PDE6D, PDS5A, PDSS2, PERP, PGR, PGRMC1, PHACTR2, PHB1, PHPT1, PIGU, PITPNA, PITRM1, PKM, PKMYT1, PLCB4, PLEKHA5,
PLOD2, PLXNA4, POGZ, POLA1, POLR1D, POTEF, PPCDC, PPP1CA, PPP1R12B, PPP1R13B, PPP1R15B, PPP3CA, PPP6R2, PREX1, PRKCA, PRKCE, PRSS23, PSD3, PSMB5, PSMC2, PSMD1, PSMD8, PTMS, PTPRG, PTPRK,
PTPRS, PTRH2, PUF60, QRICH1, R3HDM2, RAB1A, RAB31, RABEP2, RABGAP1, RAD23B, RAMP3, RAP1B, RAPGEF1, RASSF8, RBBP8, RBM14-RBM4, RBM23, RBM6, RBPMS, RC3H1, REEP3, REPS1, RERE, RERG, RFX3,
RGS17, RGS6, RHOD, RIC1, RIMS2, RMND1, RNF114, ROBO1, ROCK2, RPL18, RPL30, RPL31, RPLP0, RPLP1, RPS10, RPS11, RPS14, RPS3, RPS6KB1, RTN3, RUBCN, SCFD1, SCMH1, SEC23A, SEC24D,
SEC63, SEPTIN9, SFMBT2, SFTPA2, SFXN1, SFXN5, SGMS1, SLC12A2, SLC12A9, SLC1A1, SLC24A3, SLC25A1, SLC25A21, SLC37A1, SLC38A9, SLC39A1, SLC44A2, SLC7A5, SLF2, SMARCC1, SP3, SPATS2, SPG7, SPIDR, SPINT2,
SPOP, SQLE, SRGAP1, SRPK1, SSH2, SSNA1, SSR2, STRN, STRN3, SUCLG1, SULF2, SUPT6H, SVIL, SYNGR2, SYPL1, SZRD1, TASOR, TASOR2, TBC1D8, TBC1D9B, TC2N, TCF7L2, TEP1, TEX14, TEX2,
TFF3, THSD4, TIAM1, TIAM2, TINCR, TMEM131, TMEM192, TMPO, TMSB10, TNFRSF21, TNRC18, TRAFD1, TRAPPC13, TRIM24, TRIM27, TRIO, TRMT2B, TRNAU1AP, TRPS1, TSPAN3, TTC7A, TTLL10, TUBA1B, UBAC2, UBC,
UBE2D2, UBE2E2, UBE2H, UBE2I, UBE2K, UBE2L3, UBE3C, UBL3, UBL4A, UBN1, UBR5, UGDH, UNK, USP8, VAC14, VAV3, VMP1, VPS72, VTI1A, WASHC5, WDR20, WDR43, WDR59, WDR6, WDR70,
WIPF1, WIPI1, WWOX, XRCC5, XRCC6, XXYLT1, XYLT1, YARS1, YLPM1, YME1L1, YTHDF3, YWHAZ, ZCCHC7, ZFAND6, ZFC3H1, ZFHX3, ZHX3, ZMYND8, ZNF148, ZNF367, ZNF43, ZNF609, ZNF785, ZNF804B

Down-regulated or lower (496):
HSPD1, ATP11A, RPL8, KAT2B, COG4, MAP3K20, ZNF124, IRF2BPL, SNX14, BAZ2A, SON, TNRC6A, VPS35, MYO16, TTC3, GOLGA3, PUM2, TRAP1, GNA12, LRMDA, TBC1D9, SETX, DNASE1, CCT2, VPS13B,
ABHD2, TSC22D1, STAT1, GFRA1, GFM1, STC2, PABPC1, SAMD9, GOLGA4, ANKRD50, ANXA4, NPEPPS, NT5C2, KLHDC3, LNPEP, USP15, STRBP, GMDS, BBX, SEC11A, APPBP2, EEIG1, PCDH7, DPYD, AKAP9,
BRIP1, BAZ1B, TPR, SP100, RPL36A, MBTPS1, RPS18, ZNRF3, SLC4A7, SRSF4, RSBN1, REV3L, SLK, TTC28, EPS15L1, SPIRE1, FBXL20, SPG11, UCP2, ZC3HAV1, ECE1, PATJ, HS3ST3A1, DDX17, ATAD2,
SRSF10, GREB1, TTC17, TUG1, SEMA3C, PIP4K2A, SNX6, MUC16, EMCN, ILKAP, SLC35D2, LRP5, DSCAM, ITGB4, UBAC1, GADD45GIP1, FER, CCND1, PRKRIP1, RPS8, PSMD12, MAPK6, RPL23A, ARID4A, TCF20,
ELAPOR1, DNMT1, MAPK9, CELSR2, GOLGB1, WWC1, ASPM, RBM39, SGCG, ORC5, CCSER1, EVL, PDCD6IP, BAG3, MALRD1, AMBRA1, PRPF40A, DEGS2, IGF1R, BCAS3, NDUFS1, DCAKD, NRDE2, PDIA3, DDHD1,
ZNF160, AP3B1, HMCN1, MB21D2, DOP1B, BCLAF1, ANLN, OST4, WEE1, MREG, BPTF, ZNF791, ATXN7L1, EIF3E, SYNGAP1, GTF3C1, IFI6, RHOBTB3, MAN2A1, HOOK2, RPL6, ATP6AP1, AKAP13, HIVEP3, SCD,
ITPA, FBXO11, FZR1, ZNF638, KIDINS220, CALCR, TPM3, TRANK1, CTNND2, SCAF11, NFATC2IP, UTRN, SENP7, DCAF1, ERBB3, PGCKA1, SCCPDH, EEF1A1, RESF1, SHROOM2, RPL15, SOS1, SPTLC2, TFF1, SNTB2,
APOD, XPO1, CAPZB, OGA, DSPP, SLC38A1, PTBP2, CYP1B1, TBC1D5, ZNF292, UBTF, ZMYM1, SMAD3, DOCK1, TPT1, ATXN2, NUDT3, SPPL2A, PPP2R5C, ARIH1, IL4R, DDX6, JARID2, ASH1L, ZNF586,
MGMT, PTBP3, RC3H2, FNDC3A, KNOP1, USP32, SERINC1, BTRC, MTDH, CNKSR3, SNRPD3, TSC2, TPD52L1, POLE, SLTM, GPATCH8, SMCHD1, CHML, FAU, EEF2, GNA14, TBL1XR1, STX6, BIRC6, RPS27A,
MTFMT, TAX1BP1, DHX15, GDNF, PLCB1, ISG15, SYT1, ANKMY1, RAB11FIP1, SENP6, NOP58, TXNIP, ERCC6L2, YAP1, IGSF3, MAP4K4, GON4L, DDX5, KANSL1, RPL34, ARHGEF11, UBA6, PTPN12, KDM5B, DENND4A,
NME7, STAT5B, SYNE2, TAF15, IFI27, SMYD3, EIF3J, LPCAT1, PTPRF, PRC1, KIF5B, IQGAP1, CLSTN1, SKA2, NRBP1, VPS53, RPL3, PHACTR4, PRDX5, AVL9, BCL2, RPL12, HSP90AA1, CCNF, GPR107,
ATP5F1E, MPHOSPH10, VCL, CENPF, ZNF37A, MYADM, DAND5, SLF1, TAOK3, CKAP5, MICAL3, XBP1, MYO6, PRRC2B, KIF14, ATRX, RANGAP1, CARMIL1, SETD2, TMEM135, NPRL3, LRBA, RPL35, BMPR2, ATP5MF,
TTF1, TNFRSF12A, UBE2Z, TNRC6B, LSM3, NUMA1, ZDHHC20, CCT3, PBX3, TENM3, FAM168A, MANBA, CUL3, TAF1, ARPC3, PARD6B, RBM15, DFFA, CXXC5, PRLR, SDK1, PAWR, NDFIP1, STAU2, PHTF2,
NUP160, TYW1, IFITM3, MAGT1, ATP8B1, ARHGAP11B, DNAJC11, WAC, TRIM25, HP1BP3, CHD7, MBD4, RANBP10, SRPK2, TRAPPC9, RPL14, UPF2, YBX1, BICDL1, TET2, EAPP, RIGI, ZMIZ1, RPS25, CCDC6,
NRCAM, CNOT4, KIF3B, TRIM56, RMND5B, DHDDS, RBM33, MAP4, ANKRD17, SCUBE2, PARP14, ATP2C1, PPIG, ACTN4, RPS6, TOP2A, KHDRBS1, POU2F1, AGAP1, BST2, CLASP2, EID1, TOMM20, RPL27, ATP6V1A,
PAFAH1B1, FAM168B, IGFBP4, ZC3H14, TLK2, WDPCP, DNAJB1, TMED8, SYTL2, SERPINA3, RPL28, ATF7IP, PIK3CB, GTPBP4, MIS18BP1, SCRN1, SGO2, RSRC1, RPAP2, MSH2, ENOSF1, MEF2A, NIBAN2, TJP1, PDIA6,
GATA3, RPS2, MORC2, HNRNPA1, RNF19A, TMEM205, DDR1, LGALS3BP, AMMECR1, ABCA12, FNBP4, AGO2, NUP210, MECP2, MCM3, GATAD2A, EEIG2, SBNO1, PPP4R3B, KMT2A, NDUFAF6, DNAJC7, RXRA, INTS2, CDK19,
DPM1, DENND4C, ZFYVE1, KMT2E, ELOF1, SNF8, SLC7A2, SEC62, NME1, LRRC58, SACK1B, SAMD1, PXDN, LRIF1, KRABD5, CD63, SYDE2, SMURF1, CCDC91, NDUFB2, RAB14, RPS27, VSIG10, RPL38, STAT6,
RAD21, MARCHF7, ZNF217, PRR11, RNF213, TOR1AIP2, BMP7, PMEPA1, ANKRD28, NKTR, HELZ2, CCDC138, PEAK1, RPL21, PTPRE, RPL35A, H2AJ, CSE1L, RNF4, LPGAT1, ACTG1, NCOA3, VAPA, CLTC, DPP8,
RPS24, SLAIN2, MFSD12, RPL7L1, RPS9, DSTYK, CHD6, SCAMP2, KDELR1, TPD52, SLC39A6, TRIP11, SPATA17, RACK1, LLGL2, PIGB, TMEM267, MYO1B, WWP1, LCORL, FLNB

Gene set: MCF7 TAZEMETOSTAT 100NM 24H
